Organism: Homo sapiens
Source: Enrichr library LINCS L1000 Chem Pert Consensus Sigs
Set type: genes differentially expressed after treatment with a drug or compound
Resource: https://maayanlab.cloud/sigcom-lincs/#/Download

Up-regulated or higher (248):
TNFAIP8, HSPA8, ADGRF5, MGP, TGFBI, TCN1, RPS4Y1, GABRP, SPRY4, GINS2, MGLL, CDC25A, PDLIM4, SMAD7, IGFBP4, COMMD4, BANF1, ENPEP, SFTPA2, KDM5D, PXMP2, COPE, CXCL9, ARL4A, LY6E,
STC1, LYPD1, C1QA, IKZF1, TENT5C, ST3GAL5, MAGED1, RBPMS, RTN2, TPBG, TSPAN13, JPT1, PLAT, JCHAIN, INPP5A, ASXL2, SNTB2, SLC61A1, RPA1, LXN, CNNM3, SH2B2, FZD2, GTSE1, NOTCH2NLA,
CENPT, TIMM22, TFF3, HLA-DQB1, SUB1, EIF1AY, ATP2A3, EIF5A, SLC1A3, CAVIN3, HLA-DPB1, BRD3OS, CCNJL, EEF1D, CALR, SMTN, TOP2A, SFTPB, IL17RB, TYMS, OXTR, ZNF160, NUTF2, PLK1, CIAPIN1,
TMT1A, ATP13A1, SLC25A14, FGF13, DDX11, TPI1, CHEK2, HOXC10, SPON2, BAIAP2, SLC25A1, APBB2, FOXF1, LIMCH1, DUSP6, LPAR2, RABEP2, FABP6, TK1, EFNB3, RPA3, CD320, NPY1R, NES, IL11RA,
CCNF, NNMT, KIF20A, KRT7, CCDC86, NXN, NT5DC2, C4BPA, UBE2C, EHBP1L1, ZWINT, PLCB1, TFAP2C, PTPRN2, TBCD, TUBG1, KCTD14, PTP4A3, POU2AF1, AKAP8L, NUSAP1, CCL19, YTHDF1, IRF8, CDCA4,
SFTPC, MCM2, FASN, RBP1, DLC1, UBE2S, AZGP1, CDC42EP4, CIT, BOP1, FOXM1, SERPINF1, MRPS2, MLPH, NUCKS1, RRM2, P2RX5, PLPP2, OSBPL10, CRABP2, FKBP11, SMARCD3, CDC25B, CLTA, PDZK1,
FRZB, RBM14, CCT2, NREP, IFRD2, PPP1R14B, GPX3, HOXA11, INAVA, BHMT, CENPM, VPS51, UAP1L1, SLC47A1, HAUS2, CDC42EP3, ADAMTS3, DNAJB6, MRPL12, GALNT6, CX3CL1, IRX5, EPHB3, EML3, POSTN,
PUF60, TMEM45A, CASP2, GNAS, MRPS7, PTEN, LYZ, EEF1A2, REX1BD, MCM5, POP5, HELLS, FBXW12, ISL1, PLAC8, ZGPAT, UCP2, SUV39H1, BATF3, TXNDC9, MFAP4, FANCG, SCGB1A1, ITGAE, HIP1R,
SGPL1, TFF1, PIK3C2B, PCLAF, AMDHD2, CITED1, ZBTB20, LPCAT1, SPATS2L, WDR6, CSK, PAX5, HOMER3, KCNK3, MDK, IFT57, SHB, SIX2, GNE, STAP2, STK10, PIAS3, NDUFS6, TAGLN, FEN1,
TNC, PROM1, SLC15A2, RBM34, GUCY1A1, PPFIBP2, MYLK, NUP210, SRM, UGT2B28, BBOX1, SYNM, SLC25A11, GMDS, SPRY1, LGALS3BP, TIMP3, PRR11, MAMLD1, PYCARD, NUP85, YWHAE, AQP3

Down-regulated or lower (247):
RMND5A, LMO4, NT5E, MET, ANPEP, ABCA8, TWSG1, SLC16A1, LGALS3, PNMA1, AZIN1, LAMP3, MT1H, MMP12, ANKRD28, GALNT12, STAR, MT1X, CLCA4, EMP1, HP, SORBS1, ARHGEF3, S100A7, FGF9,
HSPA2, GNAI3, POLR2I, CTSZ, MEF2C, ATRN, IL1RN, CAMK2N1, TMBIM1, SLC35A3, ITPRID2, AREG, GAS7, COCH, TSPAN8, SAT1, COX6B1, DNAJC6, KLF9, IQGAP1, SFRP4, AKT3, VTCN1, F13A1, EAPP,
CD52, AGTPBP1, CNN3, SERPINE2, FTH1, PDLIM1, PPBP, RNF144A, PSMF1, MT2A, COL14A1, COL15A1, STK38L, ADAM10, ITGA2B, CLU, GOLM1, ITGA6, CXCL2, SHTN1, FOXO1, EFHD1, CFB, CD55, STMN2,
CSTA, RRS1, ARID5B, FGFR2, IL1R1, BEX4, NR4A2, UCHL1, COQ8A, PRPF4, CIAO3, MOAP1, SERPINB2, AK4, SLC39A8, RGS10, MAL, CCN5, ETHE1, ID4, NFE2L1, WASHC4, RELB, SLC26A3, GOLIM4,
MT1HL1, SPTSSA, GBP2, SPRR1B, TACSTD2, KYAT3, HBD, PRKCH, PDCD4, PRAME, DNAJB4, GPM6B, PLS3, LMBRD1, ID1, ZFP36L2, COL5A2, FNTA, FAM107A, PLAUR, GALNT3, TGIF1, KLHL24, DDHD2, PECR,
PTX3, PSEN1, CDKN2C, TM6SF1, TGFBR2, NUMB, RNF11, DYNC1I2, USP25, TMEM230, EIF2S3, CEACAM7, KDM3A, FAM171A1, CAV1, CELF2, THBD, CTSB, SPP1, ADD3, F2RL1, SIRPA, RB1, CRISP3, CD93,
CYP26B1, ALDH1A3, DSP, CLDND1, YWHAH, ACAP2, SYBU, SERINC1, CLC, KLF5, TPD52L1, TUBB2B, HBB, PI3, PERP, RIPK2, ELMO1, SEMA3C, PCK1, CLDN1, S100P, KRT6A, ALDH1A1, SERINC5, KRT5,
CDH1, PPFIBP1, RFTN1, EIF2AK3, SEMA3B, CXCL3, BTG3, RAD23B, GNA13, JOSD1, PF4, LEFTY1, CD9, CAV2, PDK4, CKB, GBP1, CXCL5, PPP2CB, FABP1, CXCL8, KIF5C, PRKCQ, UFL1, JAG1,
F3, DEFB1, PTP4A1, PDP1, SLPI, IFITM1, BTG2, ANXA1, ITGAV, IL6ST, SERPINI1, TPM1, HOXB7, FAR2, CTBS, EREG, LRRFIP1, PADI2, GAB2, MICAL2, SNAP25, NR3C1, IARS2, MKNK2, OGN,
ZEB2, BCL10, CAVIN2, MS4A3, CHIT1, TBCB, NDRG1, TOB2, EHF, SMC3, CYBRD1, GJA1, ARHGAP29, HOXB6, SLC26A2, GNAI1, FRMD4B, SCYL2, OSBPL9, TUBB2A, LY75, ATF3

Gene set: Pasireotide
